Silenced gene: TENT4B
Species: Homo sapiens
Database: CM4AI KOLF21J CRISPRi Gene Perturbation Atlas, Harmonizome

Up-regulated genes (225):
MIIP, ITGAX, TNFSF8, GYS2, GPR150, SAMD11, C19orf33, VWA7, BTG4, OR1A1, B4GALNT2, IL5RA, LRP4, GPC3, HOATZ, AMTN, ITPR3, SLC15A4, HYAL2, TLR1, CCNA2, ITGBL1, FITM1, ALKBH8, FLI1,
C8orf89, VSIG8, AMBN, PCDHA3, OR52P1, IRAK1, ASDURF, CTAGE4, ZBTB9, SELENOO, HNF4A, OR2A25, PDCD1, THTPA, OR9Q1, BSND, NLRP5, ITGB2, TMPRSS11A, CCDC9, GOLGA5, MYOT, NPB, SPATA22, MUC20,
MEIS3, NFE2L1, LOC124905976, BPIFC, MYOZ3, PGBDF, LRRC53, SPRTN, OR10A3, NPR3, MYF5, GALNT17, HOXB3, GDF7, TLR8, IL40, ZNF648, MANF, ZFC3H1, STK26, ERAP2, C9orf50, CST11, TAF7L, SKAP1,
PANX1, TRIM24, MRC1, PLA2G5, TMTC4, NXF3, SND1, ANKRD55, OR2I1, DDX5, CLEC12A, DIPK2A, ABCA4, OASL, GABRD, CLDN12, SLC5A9, TEX13A, TWNK, ZGPAT, SLC4A7, SCAMP2, TRIM31, ELK3, ERICH6B,
MAGEA6, CD68, ARL5C, GSTA1, CFAP45, UCK1, ASRGL1, ALDOB, THSD8, ACER1, FPR2, HES2, MAGED4, CSNK2A3, CHRDL2, F2RL3, FAM163A, TEKT1, VAX2, TSR1, PNMA6E, SUN3, PAX4, TLR6, NRN1,
TEKTL1, KLRK1, GNAT3, CYP4B1, OMD, SPMIP1, DACT2, KCNE1, NAPSA, CPSF2, SPRY2, NRGN, PROB1, ARRDC5, OLIG2, EREG, MYO16, GOLGA8N, SERPINA6, MYOM3, AKAP11, SLC22A25, REG4, ITIH2, CEACAM7,
PTGDR, EVPL, TEX52, ACTL10, IFIT1B, ISL1, FOXA2, PCDH7, PITX3, MOS, CRYAA, PTPA, PLCD3, ODF4, GC, TMEM238L, CCDC187, OR2D2, PIP, ATOH8, CALHM5, ZNF211, ARR3, TUBGCP3, PADI6,
S100G, CLEC6A, SREK1IP1, TNFSF10, RGCC, DERPC, STRA8, TMCO5A, CD274, PARP16, B3GALT4, CASQ1, CCDC87, LSM14A, NPHS2, TOR2A, TMEM89, SLC22A11, C1QL2, AQP10, CLDN19, SLFN12L, TMEM223, CELF3, FOLH1,
RGS12, SIGLEC16, HLA-DRB5, ZNF560, SYT15, IRX1, GIMAP4, MYF6, NEU4, NUTM2D, LRRC10B, PPP1R14C, GOLGA6B, FAM90A26, OAS1, TNFRSF9, SARAF, SCGB3A1, C15orf62, APOC1, SUPT20H, MZT2B, CCNB3, SEPTIN14, GSC2
